Organism: Homo sapiens
Source: Enrichr library LINCS L1000 Chem Pert
Set type: genes differentially expressed after treatment with a drug or compound
Resource: https://clue.io/

Up-regulated or higher (66):
SLC1A4, PSPH, PHIP, ATF3, SSPN, ZSCAN18, MFAP5, DDR2, EYA2, ITGA7, ASPN, ASNS, PIR, XPOT, COL5A1, CTH, PYCR1, PCYOX1L, NUPR1, FBLN1, PLPP3, PCK2, GULP1, GREM1, KLF9,
CBS, CHMP1B, MAFF, LMOD1, MXRA5, SLC7A11, PLAAT3, IGFBP3, PNMA1, ADD3, TALDO1, NEU1, GMFG, WARS1, COL1A1, ASS1, RGS1, CHAC1, FGG, ATF4, RHOV, ID4, SEL1L3, CYB561, GARS1,
PHGDH, PPIC, NXN, IDH1, CNN1, ELF3, RPS6KA2, SRGN, ALDOA, CRISPLD2, POSTN, CFD, ZDHHC11, RGCC, SULT1A1, DDAH2

Down-regulated or lower (51):
- KCTD12 (potassium channel tetramerization domain containing 12)
- S100A2 (S100 calcium binding protein A2)
- NBN (nibrin)
- APOD (apolipoprotein D)
- CTSC (cathepsin C)
- PTPRF (protein tyrosine phosphatase receptor type F)
- CCL18 (C-C motif chemokine ligand 18)
- NRG1 (neuregulin 1)
- SLC39A8 (solute carrier family 39 member 8)
- OXA1L (OXA1L mitochondrial inner membrane insertase)
- TEX10 (testis expressed 10)
- LTF (lactotransferrin)
- HOXA5 (homeobox A5)
- COCH (cochlin)
- CDC27 (cell division cycle 27)
- C7 (complement C7)
- ILF3 (interleukin enhancer binding factor 3)
- TGFBI (transforming growth factor beta induced)
- GALNT14 (polypeptide N-acetylgalactosaminyltransferase 14)
- CPVL (carboxypeptidase vitellogenic like)
- GPX3 (glutathione peroxidase 3)
- SERPINA1 (serpin family A member 1)
- NR1H2 (nuclear receptor subfamily 1 group H member 2)
- GLS (glutaminase)
- PRRC2C (proline rich coiled-coil 2C)
- PLOD2 (procollagen-lysine,2-oxoglutarate 5-dioxygenase 2)
- EIF4G1 (eukaryotic translation initiation factor 4 gamma 1)
- SPARC (secreted protein acidic and cysteine rich)
- APLP2 (amyloid beta precursor like protein 2)
- ALCAM (activated leukocyte cell adhesion molecule)
- EPHA3 (EPH receptor A3)
- SERPINB2 (serpin family B member 2)
- CDC20 (cell division cycle 20)
- IQGAP1 (IQ motif containing GTPase activating protein 1)
- SACS (sacsin molecular chaperone)
- EPB41L2 (erythrocyte membrane protein band 4.1 like 2)
- VDAC1 (voltage dependent anion channel 1)
- PCCB (propionyl-CoA carboxylase subunit beta)
- HOXC6 (homeobox C6)
- EZR (ezrin)
- FAM13A (family with sequence similarity 13 member A)
- CX3CR1 (C-X3-C motif chemokine receptor 1)
- DPYSL2 (dihydropyrimidinase like 2)
- AMIGO2 (adhesion molecule with Ig like domain 2)
- HOXC10 (homeobox C10)
- SEMA3C (semaphorin 3C)
- TFF3 (trefoil factor 3)
- EFEMP1 (EGF-like fibulin extracellular matrix protein 1)
- CD9 (CD9 molecule)
- HPRT1 (hypoxanthine phosphoribosyltransferase 1)
- TSPAN5 (tetraspanin 5)

Gene set: LJP007 A375 24H-pazopanib-10
